Gene set: Chlorhexidine (diacetate)_HT-29
Species: Homo sapiens
Database: Harmonizome dataset Tahoe Therapeutics Tahoe 100M Perturbation Atlas
Description: Chlorhexidine (diacetate) perturbation in HT-29 cell line (Tahoe Therapeutics)
Set type: drug perturbation
Association: gene-drug perturbation associations by differential expression of gene following drug perturbation
Measurement: gene expression by RNA-seq

Increased expression (100):
TXNRD1, ATXN1, GCLC, LMO7, ST3GAL1, NSMCE2, PTK2, NECTIN2, PAN3, CTNND1, FOXO1, NF1, AKAP13, TRAPPC9, AFDN, ACTN4, SPTBN1, ARHGEF12, B4GALT5, EXT1, STK24, BCL2L1, KRT18, PARP4, MBNL2,
PKP4, SMURF1, AGAP1, SLC12A2, TRPS1, OGA, PATJ, ST14, DST, SFPQ, EPS8, ROCK2, NAMPT, MAL2, RAD21, FAM91A1, LRBA, EIF3H, ZFAND3, EEF1A1, GPBP1L1, TTC17, PLAUR, ETV6, HNRNPA2B1,
LAMB3, CHD7, PTPN12, TCF7L2, ARHGAP29, ANXA11, FAM135A, TPM3, MBNL1, CSNK1A1, PCCA, EXPH5, FGD4, EXOC4, JMJD1C, VASP, ANKRD10, ITGB4, GOLGB1, ARHGAP23, ESRP1, ASAP2, SLC7A11, TJP2, EFR3A,
EIF4G3, PRKN, WWC1, MKI67, SMAD3, MYH9, BTBD9, ABCC3, RPS12, TAS2R14, TAF15, LPP, FBXW7, LUC7L2, TAF2, LMNA, ARHGAP32, PICALM, MGAT5, SPATA13, CUL4A, SEPTIN9, ERBIN, AGO2, FAT1

Decreased expression (100):
FTL, GAPDH, INTS6, RPS6, KRT20, MYH14, PKM, LYZ, SCD, FTH1, FOSB, NDRG1, PDIA3, HSP90B1, FRY, TNFRSF21, ERRFI1, PLOD2, EGR1, RPLP0, FOS, LOC112694756, FOXO3, DDIT3, POF1B,
ADARB1, ZSWIM6, HMGCS1, ERO1A, GNAS, GARS1, RPLP1, EIF1, VCL, INSIG1, HERPUD1, APLP2, RPL28, KRT19, PPDPF, JUN, P4HA1, PGK1, ACTG1, RPL12, ACSL3, AHNAK, MT2A, FBXO32, BTG1,
RBPJ, FAM13A, SERTAD2, EGLN3, ZC3HAV1, LDHA, S100A10, TPI1, ASNS, P4HB, VIM, PERP, RPS23, ACACA, HSPD1, SQSTM1, SNX14, RPLP2, ATP1B1, TPT1, TLE4, ARF4, STARD4, RPL21, PTMA,
POTEF, HIVEP1, PRR5L, RPL27A, IFRD1, PHF3, RPL19, RPS16, RPS20, PDXDC1, ADM, PABPC1, WDR45B, STAT3, IARS1, BAIAP2L1, LAMA4, HILPDA, KDM5B, SESN2, RPS24, PIK3R3, RPS5, GSTP1, LGALS4
